Gene set: SNRPD1
Species: Homo sapiens
Database: Harmonizome dataset CM4AI KOLF21J CRISPRi Gene Perturbation Atlas
Description: small nuclear ribonucleoprotein D1 polypeptide 16kDa. This gene encodes a small nuclear ribonucleoprotein that belongs to the SNRNP core protein family. The protein may act as a charged protein scaffold to promote SNRNP assembly or strengthen SNRNP-SNRNP interactions through nonspecific electrostatic contacts with RNA. Two transcript variants encoding different isoforms have been found for this gene. [provided by RefSeq, May 2014] (NCBI Entrez Gene Database, 6632)
Set type: gene perturbation
Association: gene-gene perturbation associations by differential expression of gene A following perturbation of gene B
Measurement: gene expression by RNA-seq

Increased expression (23):
MT1H, POLI, GAK, ZMAT5, TRANK1, PPFIA4, LRP1B, PIWIL3, PPM1N, GPSM2, ECSCR, TMEM94, PDGFD, RASSF2, SLCO6A1, SAMD8, ZMIZ1, NEURL1B, FUT1, ZNF808, ADAMTS1, ASAH2B, CAMSAP3

Decreased expression (40):
- ATP1A2 (ATPase Na+/K+ transporting subunit alpha 2)
- UBLCP1 (ubiquitin like domain containing CTD phosphatase 1)
- OSBPL3 (oxysterol binding protein like 3)
- NEK4 (NIMA related kinase 4)
- GAB2 (GRB2 associated binding protein 2)
- GRINA (glutamate ionotropic receptor NMDA type subunit associated protein 1)
- XIAP (X-linked inhibitor of apoptosis)
- ZNF251 (zinc finger protein 251)
- NACC1 (nucleus accumbens associated 1)
- MRPL28 (mitochondrial ribosomal protein L28)
- ATCAY (ATCAY kinesin light chain interacting caytaxin)
- ODR4 (odr-4 GPCR localization factor homolog)
- SF3B4 (splicing factor 3b subunit 4)
- VANGL2 (VANGL planar cell polarity protein 2)
- ECSIT (ECSIT signaling integrator)
- PDE6D (phosphodiesterase 6D)
- UQCC3 (ubiquinol-cytochrome c reductase complex assembly factor 3)
- ITFG2 (integrin alpha FG-GAP repeat containing 2)
- SLC1A1 (solute carrier family 1 member 1)
- SLC1A5 (solute carrier family 1 member 5)
- CDK9 (cyclin dependent kinase 9)
- TENT4B (terminal nucleotidyltransferase 4B)
- BCL2L1 (BCL2 like 1)
- PLS1 (plastin 1)
- GPAA1 (glycosylphosphatidylinositol anchor attachment 1)
- PABPC1L (poly(A) binding protein cytoplasmic 1 like)
- EMP2 (epithelial membrane protein 2)
- FBXO45 (F-box protein 45)
- TMEM69 (transmembrane protein 69)
- NUP85 (nucleoporin 85)
- ECM2 (extracellular matrix protein 2)
- FGF19 (fibroblast growth factor 19)
- EEF2K (eukaryotic elongation factor 2 kinase)
- CCDC167 (coiled-coil domain containing 167)
- CCNF (cyclin F)
- BOP1 (BOP1 ribosomal biogenesis factor)
- TTF1 (transcription termination factor 1)
- ELMOD2 (ELMO domain containing 2)
- ELK3 (ETS transcription factor ELK3)
- PSMC2 (proteasome 26S subunit, ATPase 2)
